Organism: Homo sapiens
Source: Harmonizome dataset DeepCoverMOA Drug Mechanisms of Action
Set type: drug perturbation
Association: gene-small molecule associations by differential expression of gene following small molecule perturbation
Measurement: protein expression by mass spectrometry

High expression (98):
- TMEM64 (transmembrane protein 64)
- NAP1L1 (nucleosome assembly protein 1 like 1)
- ITGAM (integrin subunit alpha M)
- TSTD1 (thiosulfate sulfurtransferase like domain containing 1)
- ARFIP1 (ARF interacting protein 1)
- POLR1H (RNA polymerase I subunit H)
- GREB1 (growth regulating estrogen receptor binding 1)
- CYBA (cytochrome b-245 alpha chain)
- XIRP2 (xin actin binding repeat containing 2)
- TBC1D14 (TBC1 domain family member 14)
- ZNF395 (zinc finger protein 395)
- FUBP1 (far upstream element binding protein 1)
- SLC26A2 (solute carrier family 26 member 2)
- WDR45 (WD repeat domain 45)
- CD99 (CD99 molecule (Xg blood group))
- MAP3K20 (mitogen-activated protein kinase kinase kinase 20)
- PPP2R3C (protein phosphatase 2 regulatory subunit B''gamma)
- SPTBN5 (spectrin beta, non-erythrocytic 5)
- PLEKHA6 (pleckstrin homology domain containing A6)
- MTERF1 (mitochondrial transcription termination factor 1)
- NTHL1 (nth like DNA glycosylase 1)
- C2CD2L (C2CD2 like)
- THSD4 (thrombospondin type 1 domain containing 4)
- RIOK3 (RIO kinase 3)
- POLR2M (RNA polymerase II subunit M)
- FUNDC1 (FUN14 domain containing 1)
- RPLP2 (ribosomal protein lateral stalk subunit P2)
- SLC39A3 (solute carrier family 39 member 3)
- STMN2 (stathmin 2)
- PAIP2 (poly(A) binding protein interacting protein 2)
- ATP5PF (ATP synthase peripheral stalk subunit F6)
- TIMM8A (translocase of inner mitochondrial membrane 8A)
- SPEG (striated muscle enriched protein kinase)
- CALM2 (calmodulin 2)
- EHF (ETS homologous factor)
- HPCAL4 (hippocalcin like 4)
- JPT1 (Jupiter microtubule associated homolog 1)
- TMEM39A (transmembrane protein 39A)
- CCNE2 (cyclin E2)
- TMSB10 (thymosin beta 10)
- CTNND2 (catenin delta 2)
- SLC25A21 (solute carrier family 25 member 21)
- TPM2 (tropomyosin 2)
- ZNF714 (zinc finger protein 714)
- TEPSIN (TEPSIN adaptor related protein complex 4 accessory protein)
- SOD1 (superoxide dismutase 1)
- DCAF10 (DDB1 and CUL4 associated factor 10)
- UNC13D (unc-13 homolog D)
- HSP90AA4P (heat shock protein 90 alpha family class A member 4, pseudogene)
- ZCRB1 (zinc finger CCHC-type and RNA binding motif containing 1)
- FGD1 (FYVE, RhoGEF and PH domain containing 1)
- PFDN6 (prefoldin subunit 6)
- MRPL12 (mitochondrial ribosomal protein L12)
- PFDN1 (prefoldin subunit 1)
- B2M (beta-2-microglobulin)
- SF3B5 (splicing factor 3b subunit 5)
- COX5A (cytochrome c oxidase subunit 5A)
- TLE5 (TLE family member 5, transcriptional modulator)
- PSAP (prosaposin)
- POLR1D (RNA polymerase I and III subunit D)
- UBQLN2 (ubiquilin 2)
- STMN1 (stathmin 1)
- H2AC18 (H2A clustered histone 18)
- OTUD3 (OTU deubiquitinase 3)
- MAGEA6 (MAGE family member A6)
- PFDN5 (prefoldin subunit 5)
- PLEKHJ1 (pleckstrin homology domain containing J1)
- XYLB (xylulokinase)
- MDM4 (MDM4 regulator of p53)
- DERPC (DERPC proline and glycine rich nuclear protein)
- HECA (HECA ribonucleoprotein granule regulator)
- GINS4 (GINS complex subunit 4)
- BIRC5 (baculoviral IAP repeat containing 5)
- TMEM39B (transmembrane protein 39B)
- TIMP2 (TIMP metallopeptidase inhibitor 2)
- SET (SET nuclear proto-oncogene)
- LRRC45 (leucine rich repeat containing 45)
- S100A6 (S100 calcium binding protein A6)
- COX5B (cytochrome c oxidase subunit 5B)
- LZIC (leucine zipper and CTNNBIP1 domain containing)
- COQ6 (coenzyme Q6, monooxygenase)
- DBI (diazepam binding inhibitor, acyl-CoA binding protein)
- SLC30A9 (solute carrier family 30 member 9)
- RPL14 (ribosomal protein L14)
- SPC24 (SPC24 component of NDC80 kinetochore complex)
- H1-5 (H1.5 linker histone, cluster member)
- BOLA3 (bolA family member 3)
- KHSRP (KH-type splicing regulatory protein)
- CHCHD1 (coiled-coil-helix-coiled-coil-helix domain containing 1)
- COX6B1 (cytochrome c oxidase subunit 6B1)
- TRMT112 (tRNA methyltransferase activator subunit 11-2)
- VSNL1 (visinin like 1)
- CDC25B (cell division cycle 25B)
- HSPB1 (heat shock protein family B (small) member 1)
- PPIL2 (peptidylprolyl isomerase like 2)
- UBE2D3 (ubiquitin conjugating enzyme E2 D3)
- UQCRH (ubiquinol-cytochrome c reductase hinge protein)
- CROCC2 (ciliary rootlet coiled-coil, rootletin family member 2)

Low expression (100):
ADPRH, PIP, TTN, MYT1, NEK4, UNC13C, CCNYL1, ZNF567, TPST1, HACE1, ZC3HAV1, EEF1A1, NAA80, WDR19, TTLL4, TBC1D31, ABCF1, STK16, TRIM44, PAQR4, POP5, PRXL2C, DIXDC1, KLHL42, CRBN,
TBC1D22B, TIAM2, PHF1, PHACTR2, GGT2P, RABGAP1L, PLEC, COX11, HOXB7, PLPP3, PLIN2, CELSR3, SLC6A6, WDR25, ZNF518B, DUSP4, RAB29, ABHD14A, SIRT2, STK40, RUNX3, ZNF761, ALG5, SESN2, FZR1,
COMMD1, EAPP, CES3, SPATA2, IFNGR1, DNAH12, BLTP1, RAB12, ATP2A1, TACSTD2, FAM20B, SLC15A4, LYRM4, ENPP5, N4BP2, GBA2, GPN2, CDKN3, ZNF267, RAB38, DIPK2A, KLF4, APBA3, KIFC3, ACTR3B,
DHRS11, BAG1, RNF14, CYP2U1, L1RE1, TK2, ANO8, TMEM120B, OTUD6B, BANF1, C2CD2, POMGNT1, LNX2, GDI1, NPHP1, SEPTIN5, ICAM5, EEF2KMT, FAM76A, DONSON, FBXO46, CPT1A, PLEKHF2, CDK8, AMMECR1L

Gene list: Bromfenac
Amfenac in which the the hydrogen at the 4 position of the benzoyl group is substituted by bromine. It is used for the management of ocular pain and treatment of postoperative inflammation in patients who have undergone cataract extraction. It was withdrawn from the US market in 1998, following concerns over off-label abuse and hepatic failure. (Chemical Entities of Biological Interest Ontology, CHEBI_240107)
Link: https://pubchem.ncbi.nlm.nih.gov/compound/60726
